CPC006 CORL23 6H-vorinostat-11.1
Homo sapiens, Enrichr library LINCS L1000 Chem Pert

Set type: genes differentially expressed after treatment with a drug or compound
Resource: https://clue.io/

Up-regulated or higher (132):
CSGALNACT2, PKLR, BCL6, EMG1, ADD3, FAM135A, REEP4, CCNA1, LOC220594, KRT85, ANKRA2, FAM182B, PGM1, HOXB9, HSPH1, CDKL3, CTNNA1, PTPN12, COCH, AKAP10, NRP2, PRCP, AGRN, BABAM2, ST3GAL6,
DACT1, KAZN, ALG8, CCKBR, OR1D2, ITGA10, XRCC4, ZRSR2, ALDH6A1, ATXN2L, TAF7L, PLEKHM1, AHCYL2, CCDC144A, C11orf71, FZD9, MAP3K4, CD164, HLA-F-AS1, EIF3A, DAG1, BCAT1, CA5BP1, PLS1, APOE,
NR2F6, TRD, GYS1, KRT31, MLLT11, PXN, PNLIPRP2, CD36, FGF8, PROS1, TCP11L1, AGPAT4, TGFB2, NPEPL1, CLEC16A, ACAT2, MELK, ABRAXAS2, ADSL, APBB2, ISOC1, DHRS7, MVP, PLCB3, ELK1,
CIZ1, COPS7B, DHRS12, AIMP1, CINP, ZNF586, CD3E, TAF9B, AOC3, CALCRL, POGLUT2, CYP1A2, MRPL15, PPIG, MCOLN1, ZNF512B, DHX38, GABRA6, ALMS1, ARL4C, DMTN, MIF, MGRN1, CREG1, PPP2R5D,
GNAI3, AGPAT3, CMPK1, GHR, CPNE3, FBXO24, DOCK9, DLK2, GABBR1, GOLGA2, IGHM, GLI2, CYP2A7, BCKDHB, BTBD7, RIPOR1, DNAH3, TCF20, ITGB3, TMEM97, HRH4, ART1, ANXA9, ALDOB, ZNF629,
ATF2, ZNF443, CXCL3, KAT8, CDKN2A, GPER1, KIT

Down-regulated or lower (96):
AASDHPPT, ABHD2, ACKR1, ACSBG1, ADAMTS9, ADH5, AHNAK, AMACR, AP1M2, APC2, ARPC2, ASAP2, ASGR1, ASXL2, B3GALT1, BAHCC1, BBS4, BHLHE40, BICD2, BLK, BLTP1, BOP1, C3, CAD, CALU,
CAPZA2, CARMIL1, CCHCR1, CD86, CDC14A, CDKN1C, CFLAR, CHRNA4, CLDN7, CLN8, CRIM1, CROCCP3, CSPG5, CTNS, CTRB2, CYP2A7P1, DBP, DMAC2L, DNAI2, DNAJC4, DNASE1L1, DTNB, EBAG9, EHMT1, ESR1,
EXOSC4, FAM149B1, FDFT1, FGA, FGFR2, FKBP4, FOXF1, FTSJ1, FZD1, GABBR2, GAS2, GPATCH1, GPR137, GRAMD1B, HINT1, HLA-DMA, HTR3A, INHBE, JMJD6, KCNA6, KRT8P12, LINC01565, METRN, MYO1F, NAV2,
NIPSNAP1, NOX4, NRP2, NUDT21, NUSAP1, OGT, P3H2, PCM1, PHKG2, PNMA2, PUM2, RAC2, RFC2, RFX5, RUVBL1, SCRN1, SH3BP5, SLC19A4P, SZRD1, TCERG1, TMCO1
